Organism: Homo sapiens
Source: Enrichr library LINCS L1000 Chem Pert
Set type: genes differentially expressed after treatment with a drug or compound
Resource: https://clue.io/

Up-regulated or higher (48):
- AMACR (alpha-methylacyl-CoA racemase)
- BFSP2 (beaded filament structural protein 2)
- BSPRY (B-box and SPRY domain containing)
- CHMP6 (charged multivesicular body protein 6)
- COPZ1 (coat protein complex I subunit zeta 1)
- CORO1A (coronin 1A)
- CYP17A1 (cytochrome P450 family 17 subfamily A member 1)
- DDR1 (discoidin domain receptor tyrosine kinase 1)
- DDX4 (DEAD-box helicase 4)
- DICER1 (dicer 1, ribonuclease III)
- DR1 (down-regulator of transcription 1)
- EDNRB (endothelin receptor type B)
- EML3 (EMAP like 3)
- EPS8 (EGFR pathway substrate 8, signaling adaptor)
- ERLIN1 (ER lipid raft associated 1)
- GAPDH (glyceraldehyde-3-phosphate dehydrogenase)
- GLRA3 (glycine receptor alpha 3)
- GOLGB1 (golgin B1)
- HCG4B (HLA complex group 4B)
- HFE (homeostatic iron regulator)
- HIC2 (HIC ZBTB transcriptional repressor 2)
- HSP90B1 (heat shock protein 90 beta family member 1)
- HSPH1 (heat shock protein family H (Hsp110) member 1)
- HTATSF1 (HIV-1 Tat specific factor 1)
- IGHM (immunoglobulin heavy constant mu)
- ITGB5 (integrin subunit beta 5)
- ITGB6 (integrin subunit beta 6)
- ITIH4 (inter-alpha-trypsin inhibitor heavy chain 4)
- KLHL21 (kelch like family member 21)
- LDB3 (LIM domain binding 3)
- LYRM1 (LYR motif containing 1)
- MELK (maternal embryonic leucine zipper kinase)
- NFE2L2 (NFE2 like bZIP transcription factor 2)
- NPBWR2 (neuropeptides B and W receptor 2)
- NR4A3 (nuclear receptor subfamily 4 group A member 3)
- NREP (neuronal regeneration related protein)
- PHGDH (phosphoglycerate dehydrogenase)
- PLS1 (plastin 1)
- PMP22 (peripheral myelin protein 22)
- PPWD1 (peptidylprolyl isomerase domain and WD repeat containing 1)
- PRUNE1 (prune exopolyphosphatase 1)
- PTK2B (protein tyrosine kinase 2 beta)
- SH3BP5 (SH3 domain binding protein 5)
- SNHG20 (small nucleolar RNA host gene 20)
- SSBP2 (single stranded DNA binding protein 2)
- TFDP1 (transcription factor Dp-1)
- VWA7 (von Willebrand factor A domain containing 7)
- ZNF586 (zinc finger protein 586)

Down-regulated or lower (59):
ABCD3, ALDH18A1, APOE, ARHGAP33, ARID5B, ARIH2, ATG12, ATP9A, ATXN10, BAD, BBS7, BTBD3, CACNA1I, CCDC25, CCDC81, CCNC, CD27, CD320, CD3E, CDC14A, CEP83, CHML, CIAO3, CRB1, CXCL9,
DEGS1, DUSP3, DUSP7, EDN1, EYA2, FGA, FOSL1, FTSJ1, GABRR2, GNPDA1, GOLGA1, GPAA1, GUSB, GUSBP11, H2BC5, HBB, HLA-DMA, IFNW1, JADE2, KCND2, KRT10, LINC01565, NPHS2, NRG1, NUP133,
OTUB1, PHKB, POU4F3, PPP1R14B, PPP1R7, RAB27A, SMYD3, STAT5B, TMEM230

Gene set: CPC014 PHH 24H-BRD-A20697603-10.0
